Split malformation foot hand validated, PMC5612852 (Table2)
Homo sapiens, Enrichr library Table Mining of CRISPR Studies

Study: PMC5612852
Set type: hits from tables of published CRISPR screens

Genes (10):
FGFR1, CDH3, HOXD12, HOXD1, EVX2, TP63, HOXD11, HOXD3, ROR2, HOXD10
